# CPD002 MCF7 6H-n-acetyl-dl-homocysteine thiolactone-10.0

Organism: Homo sapiens
Source: Enrichr library LINCS L1000 Chem Pert
Set type: genes differentially expressed after treatment with a drug or compound
Resource: https://clue.io/

Up-regulated or higher (41):
- ABCA1 (ATP binding cassette subfamily A member 1)
- ACKR4 (atypical chemokine receptor 4)
- ADD3 (adducin 3)
- ADGRL4 (adhesion G protein-coupled receptor L4)
- ARSD (arylsulfatase D)
- ASMT (acetylserotonin O-methyltransferase)
- ATP6V0C (ATPase H+ transporting V0 subunit c)
- BECN1 (beclin 1)
- CEP76 (centrosomal protein 76)
- CIB2 (calcium and integrin binding family member 2)
- CPA2 (carboxypeptidase A2)
- CPD (carboxypeptidase D)
- CPNE6 (copine 6)
- CPOX (coproporphyrinogen oxidase)
- CTNNAL1 (catenin alpha like 1)
- CUL9 (cullin 9)
- DCAF11 (DDB1 and CUL4 associated factor 11)
- FASTKD5 (FASTK mitochondrial RNA regulator 5)
- FKBP1A (FKBP prolyl isomerase 1A)
- FRMPD4 (FERM and PDZ domain containing 4)
- GBA3 (glucosylceramidase beta 3 (gene/pseudogene))
- GRM4 (glutamate metabotropic receptor 4)
- HUNK (hormonally up-regulated Neu-associated kinase)
- KCNJ12 (potassium inwardly rectifying channel subfamily J member 12)
- KERA (keratocan)
- KLK8 (kallikrein related peptidase 8)
- LOC145678
- MRPL44 (mitochondrial ribosomal protein L44)
- NOX1 (NADPH oxidase 1)
- NPAS2 (neuronal PAS domain protein 2)
- OR2J3 (olfactory receptor family 2 subfamily J member 3)
- PLCE1 (phospholipase C epsilon 1)
- RAP1GAP (RAP1 GTPase activating protein)
- TLE1 (TLE family member 1, transcriptional corepressor)
- TRPM3 (transient receptor potential cation channel subfamily M member 3)
- ZNF232 (zinc finger protein 232)
- ZNF274 (zinc finger protein 274)
- ZNF783 (zinc finger protein 783)
- ZNHIT6 (zinc finger HIT-type containing 6)
- ZWINT (ZW10 interacting kinetochore protein)
- ZXDB (zinc finger X-linked duplicated B)

Down-regulated or lower (37):
- ITCH (itchy E3 ubiquitin protein ligase)
- HAT1 (histone acetyltransferase 1)
- CAPRIN2 (caprin family member 2)
- NRSN2 (neurensin 2)
- GUF1 (GTP binding elongation factor GUF1)
- FMO5 (flavin containing dimethylaniline monoxygenase 5)
- ASS1 (argininosuccinate synthase 1)
- CD33 (CD33 molecule)
- ATXN7L1 (ataxin 7 like 1)
- ARID1A (AT-rich interaction domain 1A)
- PSMD2 (proteasome 26S subunit ubiquitin receptor, non-ATPase 2)
- HHEX (hematopoietically expressed homeobox)
- PIK3R4 (phosphoinositide-3-kinase regulatory subunit 4)
- MTMR7 (myotubularin related protein 7)
- ARHGAP28 (Rho GTPase activating protein 28)
- CDC14B (cell division cycle 14B)
- FOS (Fos proto-oncogene, AP-1 transcription factor subunit)
- PLSCR3 (phospholipid scramblase 3)
- ACOT7 (acyl-CoA thioesterase 7)
- ANKRD36BP2 (ankyrin repeat domain 36B pseudogene 2)
- PPP2R3C (protein phosphatase 2 regulatory subunit B''gamma)
- PAK4 (p21 (RAC1) activated kinase 4)
- BABAM2 (BRISC and BRCA1 A complex member 2)
- CBFA2T2 (CBFA2/RUNX1 partner transcriptional co-repressor 2)
- BLK (BLK proto-oncogene, Src family tyrosine kinase)
- ITGB4 (integrin subunit beta 4)
- CA12 (carbonic anhydrase 12)
- CCNA2 (cyclin A2)
- ASAP3 (ArfGAP with SH3 domain, ankyrin repeat and PH domain 3)
- CCHCR1 (coiled-coil alpha-helical rod protein 1)
- FTSJ1 (FtsJ RNA 2'-O-methyltransferase 1)
- CHCHD7 (coiled-coil-helix-coiled-coil-helix domain containing 7)
- STX4 (syntaxin 4)
- CD7 (CD7 molecule)
- NRTN (neurturin)
- ADAMTS9 (ADAM metallopeptidase with thrombospondin type 1 motif 9)
- LILRB3 (leukocyte immunoglobulin like receptor B3)
